Gene set: Atr Potentiates Ionizing Acid-Sensing GSE150003 2
Species: Homo sapiens
Database: Enrichr library RNAseq Automatic GEO Signatures Human
Study: GSE150003
Set type: genes differentially expressed between conditions of a GEO RNA-seq study

Up-regulated or higher (250):
YARS1, RNF6, TAX1BP1, SERPINB1, PROSER2, SMIM13, DDIT3, STC2, TRNP1, SRD5A3, ARSJ, IFRD1, GPRC5A, SLC7A11, RP11-529K1.3, SLC39A14, PSMD12, OPTN, ACTR3, TMEM154, ABCA12, S100P, NUPR1, H1-3, IFIT2,
GDF15, STOM, IRF9, TMEM265, ANKRD30BL, PYROXD1, AJUBA, PMAIP1, HSPA5, CLDN1, SCEL, MARS1, SVEP1, PI3, ETS1, DDX59, KIF5B, RAB6A, AREG, SBDS, RND3, PAWR, SESN2, CLIC4, DENR,
SERPINE1, HELZ2, ACTB, TUFT1, CXCL8, XBP1, MXD1, RRM2B, AZI2, SLC38A2, PPP1R15A, ALDH1A3, ARRDC4, PTP4A2, UBC, ATP13A3, CDH4, JAG1, MICAL2, PITPNC1, H1-2, IER3, XPOT, PTTG1IP, UAP1,
TJP1, FBLIM1, FADS3, GRB10, PSME3, LA16C-306E5.2, PSMD14, EPGN, SH2D3A, IGFL1, RIOX2, PHLDA1, FTSJ1, TYMP, ATF3, LAMB3, EREG, KRT17, ODC1, UFM1, HAPSTR1, GCC1, ASB1, GPATCH4, CHAC1,
MYL12B, RHOF, CEBPG, HBEGF, TMOD3, HSPA13, ISG15, TES, YWHAB, C3, CARS1, CDKN1A, NCF2, FDPS, TIGAR, CEBPB, PPP2CA, H4C8, HERPUD1, CORO7-PAM16, SLC31A1, CFB, PVR, ANXA3, ARG2,
MET, KRT6A, CTAGE8, GRPEL2, TGFA, SAT1, VEGFA, IFIT1, SPRR2D, CSF3, AOX1, NT5E, SAA2, MAP1LC3B, TRIM25, ASNS, RP11-512M8.5, TNFRSF10B, EPRS1, PLAU, DUSP1, TNFRSF12A, FLNB, SPAG1, LOC102724560,
WARS1, SAA1, DOCK5, SMG1P2, TRIB1, IL1B, PSPH, CCL20, SERTAD1, PSAT1, PCK2, MYO1B, BMAL2, ASAP2, FGF2, BMAL1, AKIRIN1, GLRX, ESRP1, SLFN5, MTHFD2, THBD, IL1A, THBS1, DAPP1,
C1orf116, BCL2L1, H1-0, CCBE1, ADAM8, SLC39A8, GFPT1, TIPRL, CSNK1A1, EIF2S2, TARS1, SRA1, H3C10, CLCF1, LRRFIP1, CAMSAP2, RNF185, USP25, ZNF37A, TUBE1, KPNA4, TXNRD1, H3C12, XPC, TNFRSF10A,
PTER, PHLDB2, TXNIP, LAMC2, BCAS2, TGIF1, PRNP, KRT7, CCDC71L, GADD45A, LRRFIP2, F3, IDSP1, RIOK3, ID1, DUSP5, IFI6, GARS1, CCNA1, RP11-958N24.2, PLK3, CTNNAL1, ARHGEF2, SOCS2, TNIP1,
SLPI, LIF, FSTL3, TP53I3, EPHA2, BLTP3A, NIBAN1, GPCPD1, CRIM1, THSD1, PDZK1IP1, MAP1B, CDC42SE1, TRIML2, CDH1, XDH, RP11-611O2.3, OSBP2, CXCL1, CD55, KRT6B, UPP1, AMOTL2, COL12A1, MDM2

Down-regulated or lower (250):
CDCA7L, CNTNAP3B, CD70, AC008074.1, PTTG1, KCNK5, RAB30, RP11-438J1.1, GLUL, FSCN1, SACK1D, RPL21P75, CHD4, PDK2, MAP3K5, TSC22D3, DCN, HPGD, AL078584.1, SAPCD2, BCL6, TFCP2L1, DDX54, NRP1, CYP4F12,
TACC2, KYAT1, HSPA8, BRAT1, SORL1, FAT2, RAB7B, EMP3, PIAS1, ALDH3A1, CDT1, NLGN4X, CEMIP, GAS2L1, DIAPH3, RP5-850E9.3, APEX1, EPHX1, MVK, MYB, TUBB, MAP3K6, PEG10, MT1E, PIK3C2B,
SYT12, CASTOR1, LY6E, CRIP2, ST3GAL5, CAMKK1, RP11-574F21.3, SLC27A3, PDK4, MRPS2, B4GAT1, SLC25A40, MANBA, DNA2, LSS, BIN1, AAAS, HSPA1B, RBMX, PNN, ABTB3, ZNF581, DDX11, TGFBR3, SH3PXD2A,
MYO19, MTARC1, ASPM, ISOC2, AGFG2, SLC2A4RG, LRP1, CTC-360G5.8, CCNB2, CCDC85B, IRX5, HERC1, MAZ, LAPTM5, IRX3, MCM3, PTGS1, ACAP3, MFSD2A, LUC7L3, KREMEN1, CEP128, TNNI2, FYB1, PDE4DIP,
IRS1, RILP, BTN3A1, CDC25C, KIF20B, PCLAF, EHF, ASPH, THEM6, VAV3, ZNF625-ZNF20, PRR11, CAVIN2, INCENP, CDCA5, AP000295.9, TBC1D2B, COQ8A, CRTAP, SRSF2, LZTS2, CTB-50L17.10, MCM7, LIG1, OSBPL5,
ORC1, AKR1C2, IRX2, CCDC69, SREBF1, ACOX2, C1orf21, TKT, STARD13, LYST, SNCG, ABCC2, RPUSD1, RTEL1-TNFRSF6B, WDR91, LTB4R2, NDC1, MCM5, RECQL4, THRA, SMARCD2, PTPRS, SYT8, AKR1C1, CAMK2B,
KCNIP3, ARHGEF5, CAMK2G, MICALL2, CTAGE4, AKR1C3, IL17RE, HPS6, EMP2, CYP4X1, DLG5, SGK1, AC004057.1, CENPF, PER2, HROB, RAVER2, CLK4, DTL, SFRP1, TRIM7, AQP3, FGFR3, PLAT, PLPP2,
SH2B1, MCRIP2, LPCAT4, RPUSD4, GMNN, ZNF519, ARID5B, TPRN, PLXNB1, ZNF358, L3MBTL1, XRCC1, ZNF496, UHRF1, CDK18, CPS1, NASP, JRK, STX10, SERPINA5, CDC42EP4, CHKB-CPT1B, CAMSAP3, HS6ST1, ARHGEF34P,
STEAP3, TMT1A, PC, RASSF5, FHOD3, LUC7L, ZNF362, KIFC1, VIM, ERMP1, C4B_2, GPRC5C, IL27RA, RAC3, SELENOP, CXXC5, NOA1, CPD, CD14, MYH10, TPM2, HOXA5, CIT, TSKU, NOB1,
MAD2L1, ZNF322P1, LPIN1, AC002398.9, ANKS1B, TNIK, IMPA2, SEC14L2, KRT15, LRRC45, ITGA10, LMNB1, GREB1, KCNB1, ARHGEF16, TNRC6B, F2R, CH17-472G23.4, MCM4, LTB4R, ETNK2, JMJD7-PLA2G4B, MCM2, NCAPD2, IL1R1
